Organism: Homo sapiens
Source: Enrichr library LINCS L1000 Chem Pert
Set type: genes differentially expressed after treatment with a drug or compound
Resource: https://clue.io/

Up-regulated or higher (44):
- RPL23AP7 (ribosomal protein L23a pseudogene 7)
- GLUL (glutamate-ammonia ligase)
- DICER1 (dicer 1, ribonuclease III)
- ITGBL1 (integrin subunit beta like 1)
- PLXNB2 (plexin B2)
- TCF20 (transcription factor 20)
- BICC1 (BicC family RNA binding protein 1)
- C2CD2L (C2CD2 like)
- SLC29A1 (solute carrier family 29 member 1 (Augustine blood group))
- MBNL1 (muscleblind like splicing regulator 1)
- CD68 (CD68 molecule)
- ARHGAP28 (Rho GTPase activating protein 28)
- ERC2-IT1 (ERC2 intronic transcript 1)
- CPNE6 (copine 6)
- IFT46 (intraflagellar transport 46)
- MCM3 (minichromosome maintenance complex component 3)
- MYDGF (myeloid derived growth factor)
- PLP2 (proteolipid protein 2)
- EDN1 (endothelin 1)
- DPT (dermatopontin)
- SLC38A7 (solute carrier family 38 member 7)
- GPD2 (glycerol-3-phosphate dehydrogenase 2)
- PPP1R7 (protein phosphatase 1 regulatory subunit 7)
- ARL2BP (ARF like GTPase 2 binding protein)
- PLSCR2 (phospholipid scramblase 2)
- ZKSCAN4 (zinc finger with KRAB and SCAN domains 4)
- PRDM2 (PR/SET domain 2)
- ATP2A3 (ATPase sarcoplasmic/endoplasmic reticulum Ca2+ transporting 3)
- ELP3 (elongator acetyltransferase complex subunit 3)
- RBMS1 (RNA binding motif single stranded interacting protein 1)
- MYCBP (MYC binding protein)
- PLXNA1 (plexin A1)
- SMG7-AS1 (SMG7 antisense RNA 1)
- NUMA1 (nuclear mitotic apparatus protein 1)
- ITGA5 (integrin subunit alpha 5)
- ITFG2 (integrin alpha FG-GAP repeat containing 2)
- ATP6V0C (ATPase H+ transporting V0 subunit c)
- ABHD5 (abhydrolase domain containing 5, lysophosphatidic acid acyltransferase)
- ATXN2L (ataxin 2 like)
- PLXDC1 (plexin domain containing 1)
- PTMA (prothymosin alpha)
- PDE4DIP (phosphodiesterase 4D interacting protein)
- EIF4E (eukaryotic translation initiation factor 4E)
- CHPF2 (chondroitin polymerizing factor 2)

Down-regulated or lower (143):
- ABCE1 (ATP binding cassette subfamily E member 1)
- ABCG4 (ATP binding cassette subfamily G member 4)
- ACAT2 (acetyl-CoA acetyltransferase 2)
- ALDOB (aldolase, fructose-bisphosphate B)
- ANK2 (ankyrin 2)
- ANXA11 (annexin A11)
- APBB2 (amyloid beta precursor protein binding family B member 2)
- APOC4 (apolipoprotein C4)
- APOE (apolipoprotein E)
- ARHGAP28 (Rho GTPase activating protein 28)
- ARID5B (AT-rich interaction domain 5B)
- ASGR2 (asialoglycoprotein receptor 2)
- ATF5 (activating transcription factor 5)
- ATF6 (activating transcription factor 6)
- ATP2A2 (ATPase sarcoplasmic/endoplasmic reticulum Ca2+ transporting 2)
- ATP5ME (ATP synthase membrane subunit e)
- ATP6V0A2 (ATPase H+ transporting V0 subunit a2)
- ATP6V0C (ATPase H+ transporting V0 subunit c)
- ATP6V0E1 (ATPase H+ transporting V0 subunit e1)
- ATP7A (ATPase copper transporting alpha)
- AUP1 (AUP1 lipid droplet regulating VLDL assembly factor)
- BNC2 (basonuclin zinc finger protein 2)
- BUB1 (BUB1 mitotic checkpoint serine/threonine kinase)
- BZW1 (basic leucine zipper and W2 domains 1)
- C14orf93 (chromosome 14 open reading frame 93)
- C2orf68 (chromosome 2 open reading frame 68)
- C6orf47 (chromosome 6 open reading frame 47)
- CA12 (carbonic anhydrase 12)
- CACYBP (calcyclin binding protein)
- CARD10 (caspase recruitment domain family member 10)
- CASP2 (caspase 2)
- CASP5 (caspase 5)
- CASP7 (caspase 7)
- CBLL1 (Cbl proto-oncogene like 1)
- CCL18 (C-C motif chemokine ligand 18)
- CD24 (CD24 molecule)
- CD6 (CD6 molecule)
- CD93 (CD93 molecule)
- CEP83 (centrosomal protein 83)
- CERS4 (ceramide synthase 4)
- CHD8 (chromodomain helicase DNA binding protein 8)
- CHKA (choline kinase alpha)
- CHN2 (chimerin 2)
- CLSTN1 (calsyntenin 1)
- CLUL1 (clusterin like 1)
- CNOT4 (CCR4-NOT transcription complex subunit 4)
- COQ8A (coenzyme Q8A)
- CRB1 (crumbs cell polarity complex component 1)
- CRY2 (cryptochrome circadian regulator 2)
- CSNK2A2 (casein kinase 2 alpha 2)
- DAAM2 (dishevelled associated activator of morphogenesis 2)
- DCK (deoxycytidine kinase)
- DCPH1 (damage control phosphatase 1)
- DDIT4 (DNA damage inducible transcript 4)
- DHRS2 (dehydrogenase/reductase 2)
- DIDO1 (death inducer-obliterator 1)
- DNAH3 (dynein axonemal heavy chain 3)
- DNAJC9 (DnaJ heat shock protein family (Hsp40) member C9)
- DSG2 (desmoglein 2)
- DUSP22 (dual specificity phosphatase 22)
- DUSP4 (dual specificity phosphatase 4)
- DYRK1B (dual specificity tyrosine phosphorylation regulated kinase 1B)
- EIF1 (eukaryotic translation initiation factor 1)
- ELAVL4 (ELAV like RNA binding protein 4)
- ELK1 (ETS transcription factor ELK1)
- EMX1 (empty spiracles homeobox 1)
- EXT2 (exostosin glycosyltransferase 2)
- EYA2 (EYA transcriptional coactivator and phosphatase 2)
- FAM184A (family with sequence similarity 184 member A)
- GFAP (glial fibrillary acidic protein)
- GLOD4 (glyoxalase domain containing 4)
- GM2A (ganglioside GM2 activator)
- GNG5 (G protein subunit gamma 5)
- GRN (granulin precursor)
- GYS1 (glycogen synthase 1)
- H2BC12 (H2B clustered histone 12)
- H2BC5 (H2B clustered histone 5)
- HADHA (hydroxyacyl-CoA dehydrogenase trifunctional multienzyme complex subunit alpha)
- HAT1 (histone acetyltransferase 1)
- HFE (homeostatic iron regulator)
- HLA-DOA (major histocompatibility complex, class II, DO alpha)
- IL17RC (interleukin 17 receptor C)
- IQGAP1 (IQ motif containing GTPase activating protein 1)
- JADE2 (jade family PHD finger 2)
- KAZN (kazrin, periplakin interacting protein)
- KCND3 (potassium voltage-gated channel subfamily D member 3)
- KCNG1 (potassium voltage-gated channel modifier subfamily G member 1)
- KCNH4 (potassium voltage-gated channel subfamily H member 4)
- KIF17 (kinesin family member 17)
- KIR3DX1 (killer cell immunoglobulin like receptor, three Ig domains X1 (pseudogene))
- KPNA3 (karyopherin subunit alpha 3)
- LAIR1 (leukocyte associated immunoglobulin like receptor 1)
- LDLR (low density lipoprotein receptor)
- LOC100170939
- LRRFIP2 (LRR binding FLII interacting protein 2)
- MAB21L2 (mab-21 like 2)
- MAGOHB (mago homolog B, exon junction complex subunit)
- MAP2K5 (mitogen-activated protein kinase kinase 5)
- METRN (meteorin, glial cell differentiation regulator)
- METTL4 (methyltransferase 4, N6-adenosine)
- NAXD (NAD(P)HX dehydratase)
- NGRN (neugrin, neurite outgrowth associated)
- NOC2L (NOC2 like nucleolar associated transcriptional repressor)
- NOL3 (nucleolar protein 3)
- NRCAM (neuronal cell adhesion molecule)
- NRSN2 (neurensin 2)
- NRTN (neurturin)
- OGFOD2 (2-oxoglutarate and iron dependent oxygenase domain containing 2)
- P4HA2 (prolyl 4-hydroxylase subunit alpha 2)
- PDPK1 (3-phosphoinositide dependent protein kinase 1)
- PGRMC1 (progesterone receptor membrane component 1)
- PIK3C2B (phosphatidylinositol-4-phosphate 3-kinase catalytic subunit type 2 beta)
- PIN1 (peptidylprolyl cis/trans isomerase, NIMA-interacting 1)
- PLS1 (plastin 1)
- PLSCR1 (phospholipid scramblase 1)
- POP4 (POP4 ribonuclease P/MRP subunit)
- PSMD2 (proteasome 26S subunit ubiquitin receptor, non-ATPase 2)
- RACK1 (receptor for activated C kinase 1)
- RASGRP2 (RAS guanyl releasing protein 2)
- RPAP1 (RNA polymerase II associated protein 1)
- RRP8 (ribosomal RNA processing 8)
- SLC35F6 (solute carrier family 35 member F6)
- SMNDC1 (survival motor neuron domain containing 1)
- SOCS2 (suppressor of cytokine signaling 2)
- SPAG1 (sperm associated antigen 1)
- SUGCT (succinyl-CoA:glutarate-CoA transferase)
- SYNGR3 (synaptogyrin 3)
- TATDN2 (TatD DNase domain containing 2)
- TBP (TATA-box binding protein)
- TGFB1 (transforming growth factor beta 1)
- TMEM231 (transmembrane protein 231)
- TMEM258 (transmembrane protein 258)
- TNFRSF21 (TNF receptor superfamily member 21)
- TXNDC9 (thioredoxin domain containing 9)
- UBE2J1 (ubiquitin conjugating enzyme E2 J1)
- USP14 (ubiquitin specific peptidase 14)
- WNT6 (Wnt family member 6)
- XK (X-linked Kx blood group antigen, Kell and VPS13A binding protein)
- ZDHHC6 (zDHHC palmitoyltransferase 6)
- ZSCAN18 (zinc finger and SCAN domain containing 18)
- ZSCAN2 (zinc finger and SCAN domain containing 2)
- ZSCAN5A (zinc finger and SCAN domain containing 5A)
- ZSWIM1 (zinc finger SWIM-type containing 1)

Gene list: CPC014 PHH 24H-ei-215-10.0
